ZNF624
Homo sapiens, CM4AI KOLF21J CRISPRi Gene Perturbation Atlas, Harmonizome

Up-regulated genes (242):
CXorf65, FAM124A, ANKRD40CL, PLGLB2, CCDC154, POTEJ, RANBP3L, MESD, DCUN1D1, MEIOSIN, CNTN6, SRL, EPCIP, SPATA31A6, NDUFB6, FCMR, ITGBL1, C2CD4B, RTP3, GPR52, NEU4, MRPL19, STEAP1B, EXD1, ISLR2,
SAA1, C11orf24, ITGAM, MORN1, TMEM14C, FBXL19, HPGDS, LYNX1, TUBA3C, NDUFB4, GRIN1, FITM1, KCNA7, IL23R, DPYD, COX8C, GIMAP4, CNTF, RFPL1, OR1A1, MEIG1, MAPK11, PROX1, SPATA46, GRHPR,
HCK, NUTM2A, RPS24, PRSS22, TMEM167A, DCAF4, SLC22A13, OR1R1, TRPC1, APOL6, WFDC8, LRRC63, DYRK1B, ZNF71, SOSTDC1, ARMC2, HRG, RPL15, NPPA, DPP6, UROC1, ARR3, SLPI, OR10AG1, ATOH1,
LPIN2, MPIG6B, PRKAG3, DYNC2I1, FUT3, GJA5, SYCP2, CIDEA, ITGAD, C8orf48, TMEM255A, RRM2B, SMIM17, REV1, DDC, DRD5, MAB21L3, SLC22A8, NUPR1, MCCD1, CSAG2, CCDC88C, ADRA1B, WDR3, LRRTM4,
SCG2, ABRA, PRDX4, SHC4, SERTAD2, BTK, CCR1, ZC2HC1B, MAGEB1, KIAA2012, PTGFR, RHBDL2, SIRAL1, CD274, MAN2C1, CCDC15, NKX6-1, PIGBOS1, MUC22, CLCNKA, GCM1, DMP1, LSM2, TFPI2, ELMOD3,
ZNF492, ADGRE3, TCF21, SLC6A18, ABHD15, AOC3, ATP5F1C, HLF, ALDH8A1, PLA2G2C, LGALS9C, MEOX1, CDH22, HERC6, ZNF30, RPA4, ADAMTS9, FIBIN, C22orf42, NLRP3, GAMT, AKR1B15, CYP2F1, ABCA13, A3GALT2,
BMP2, ITGB3, DBT, PRKACA, IL16, LAX1, ICAM4, CDK11B, CPED1, NPY2R, PCDHGA12, SCIN, DSG3, ETV7, CEBPZ, ARHGAP15, ALPK2, PRDM7, RPL38, ASB10, AMN, LANCL3, SENP1, DNAI7, YTHDF3,
HMGCS2, SULT1A4, LRRIQ4, GFI1, OR52N4, PKD2L2, IL5, AP3D1, ZNF441, POU4F1, SSR3, TXNDC8, AXDND1, LY6H, OR13C3, NANOS3, EIF2AK2, TCAP, PRSS36, OXGR1, GRAP, LIPJ, KCNJ15, SPMAP2L, OR2A14,
ANGPTL5, CTAGE4, AP3B2, ADGRG3, AXIN2, PCDHB4, LRRC10B, ZPLD1, MYOT, GPI, GP1BB, SOCS7, N4BP1, GUCY2F, SYT5, PHGR1, DEFB107B, NXT1, CXCL16, B3GNT6, HEPACAM2, PLG, SCN2B, SGPP2, NKAPL,
HRCT1, KCNA1, CYP21A2, RANBP2, CCL27, ABCB7, GPR33, MYH8, SCRT2, SMIM32, SLC26A9, LEUTX, AKR7A3, SNPH, SYTL4, SLC17A3, TTF2
